Organism: Homo sapiens
Source: Harmonizome dataset Tahoe Therapeutics Tahoe 100M Perturbation Atlas
Set type: drug perturbation
Association: gene-drug perturbation associations by differential expression of gene following drug perturbation
Measurement: gene expression by RNA-seq

Increased expression (100):
GPRC5A, PCLO, MDM2, FAT1, PABPC1, XPO1, PLAC8, TXNRD1, TRIM2, LGR5, UST, FGD4, RIMKLB, DSCAM, EEF2, EZR, GCNT3, TNFRSF10B, EPS8, WARS1, GFPT1, ANXA11, BCL2L1, EPRS1, ELF3,
CALB1, PTEN, RNF19A, SHROOM3, WWC1, PRAG1, ANKRD33B, PPFIBP1, GARS1, PTPRR, GPCPD1, ARRDC3, NAMPT, RPL3, ANXA3, CCNG2, LOC105378220, ATF3, RHPN2, SLTM, FTH1, MYO6, UGT1A6, UBE2H, EMP1,
TRIM56, SAMD4A, FHL2, AFDN, SULT1C4, CXCL8, OGA, PPP2R2A, TPM1, EIF4B, DENND4C, UPP1, LATS2, RFX3, GPBP1, TNIP1, CDK19, ST14, PTPN12, KCNK1, TRIM31, FHIP1A, AHCYL2, SLCO1B3, PLEKHG1,
EIF2AK2, SLC7A11, CCNG1, PTBP3, LUC7L2, OPTN, KIF5B, HLA-E, YME1L1, VPS37B, FAM169A, PPME1, NCOA7, HNRNPA1, AUTS2, NOS1AP, GPHN, MYO10, RBMS2, XPOT, P4HA1, TSPAN8, MX2, MTHFD2, DSTN

Decreased expression (100):
- PDE4D (phosphodiesterase 4D)
- TPT1 (tumor protein, translationally-controlled 1)
- CD55 (CD55 molecule (Cromer blood group))
- ZSWIM6 (zinc finger SWIM-type containing 6)
- GMDS (GDP-mannose 4,6-dehydratase)
- INTS6 (integrator complex subunit 6)
- THSD4 (thrombospondin type 1 domain containing 4)
- HNRNPA2B1 (heterogeneous nuclear ribonucleoprotein A2/B1)
- RPLP1 (ribosomal protein lateral stalk subunit P1)
- ACTG1 (actin gamma 1)
- ANXA2 (annexin A2)
- RPS6 (ribosomal protein S6)
- LMO7 (LIM domain 7)
- HSPA5 (heat shock protein family A (Hsp70) member 5)
- RPS6KA5 (ribosomal protein S6 kinase A5)
- RPS19 (ribosomal protein S19)
- RPS12 (ribosomal protein S12)
- ITGA2 (integrin subunit alpha 2)
- HSP90AA1 (heat shock protein 90 alpha family class A member 1)
- DENND1A (DENN domain containing 1A)
- IMMP2L (inner mitochondrial membrane peptidase subunit 2)
- SLCO1B3-SLCO1B7 (SLCO1B3-SLCO1B7 readthrough)
- IL1RAPL1 (interleukin 1 receptor accessory protein like 1)
- PRELID2 (PRELI domain containing 2)
- RPL23 (ribosomal protein L23)
- PPP3CA (protein phosphatase 3 catalytic subunit alpha)
- RPL26 (ribosomal protein L26)
- RAD51B (RAD51 paralog B)
- CATSPERB (catsper channel auxiliary subunit beta)
- PSD3 (pleckstrin and Sec7 domain containing 3)
- ARIH1 (ariadne RBR E3 ubiquitin protein ligase 1)
- MSI2 (musashi RNA binding protein 2)
- RPS8 (ribosomal protein S8)
- RPL37A (ribosomal protein L37a)
- SP100 (SP100 nuclear body protein)
- KLF5 (KLF transcription factor 5)
- HSP90B1 (heat shock protein 90 beta family member 1)
- DDX5 (DEAD-box helicase 5)
- ERC1 (ELKS/RAB6-interacting/CAST family member 1)
- CTBP2 (C-terminal binding protein 2)
- FHIT (fragile histidine triad diadenosine triphosphatase)
- HLA-B (major histocompatibility complex, class I, B)
- ALCAM (activated leukocyte cell adhesion molecule)
- LRRC23 (leucine rich repeat containing 23)
- CLIC5 (CLIC family member 5)
- MYO5B (myosin VB)
- ASPH (aspartate beta-hydroxylase)
- TRAPPC9 (trafficking protein particle complex subunit 9)
- IGF1R (insulin like growth factor 1 receptor)
- MCU (mitochondrial calcium uniporter)
- NABP1 (nucleic acid binding protein 1)
- RPS24 (ribosomal protein S24)
- GAPDH (glyceraldehyde-3-phosphate dehydrogenase)
- UBAP2 (ubiquitin associated protein 2)
- RPL11 (ribosomal protein L11)
- DCBLD2 (discoidin, CUB and LCCL domain containing 2)
- RPS21 (ribosomal protein S21)
- RCC1 (regulator of chromosome condensation 1)
- RPL9 (ribosomal protein L9)
- RPS27A (ribosomal protein S27a)
- FRMD5 (FERM domain containing 5)
- PTPRB (protein tyrosine phosphatase receptor type B)
- RREB1 (ras responsive element binding protein 1)
- SLC12A2 (solute carrier family 12 member 2)
- WWOX (WW domain containing oxidoreductase)
- RPL35A (ribosomal protein L35a)
- ZC3HAV1 (zinc finger CCCH-type containing, antiviral 1)
- EGFR (epidermal growth factor receptor)
- LRBA (LPS responsive beige-like anchor protein)
- FUS (FUS DNA/RNA binding protein)
- RCOR1 (REST corepressor 1)
- GLS2 (glutaminase 2)
- MPRIP (myosin phosphatase Rho interacting protein)
- PITPNC1 (phosphatidylinositol transfer protein cytoplasmic 1)
- CUX1 (cut like homeobox 1)
- HNRNPH1 (heterogeneous nuclear ribonucleoprotein H1)
- RPLP2 (ribosomal protein lateral stalk subunit P2)
- SNX14 (sorting nexin 14)
- SLC9A1 (solute carrier family 9 member A1)
- VTI1A (vesicle transport through interaction with t-SNAREs 1A)
- EPB41L5 (erythrocyte membrane protein band 4.1 like 5)
- RPL34 (ribosomal protein L34)
- FBXO11 (F-box protein 11)
- MTAP (methylthioadenosine phosphorylase)
- CALM1 (calmodulin 1)
- SVIL (supervillin)
- TMSB10 (thymosin beta 10)
- PEAK1 (pseudopodium enriched atypical kinase 1)
- FOXO3 (forkhead box O3)
- LARP1B (La ribonucleoprotein 1B)
- OSBPL8 (oxysterol binding protein like 8)
- SUMF1 (sulfatase modifying factor 1)
- SMYD3 (SET and MYND domain containing 3)
- TRA2A (transformer 2 alpha homolog)
- ADIPOR2 (adiponectin receptor 2)
- SUPT3H (SPT3 homolog, SAGA and STAGA complex component)
- DNAJA1 (DnaJ heat shock protein family (Hsp40) member A1)
- NPSR1 (neuropeptide S receptor 1)
- RPLP0 (ribosomal protein lateral stalk subunit P0)
- HSP90AB1 (heat shock protein 90 alpha family class B member 1)

Gene list: Selinexor _LoVo
Selinexor perturbation in LoVo cell line (Tahoe Therapeutics)
